BRD-K48040318
Homo sapiens, Harmonizome dataset LINCS L1000 CMAP Chemical Perturbation Consensus Signatures

Set type: small molecule perturbation
Association: gene-small molecule associations by differential expression of gene following small molecule perturbation
Measurement: gene expression by L1000 assay

Decreased expression (7):
- RFC5 (replication factor C subunit 5)
- KIF3C (kinesin family member 3C)
- SLC9A7 (solute carrier family 9 member A7)
- WSB2 (WD repeat and SOCS box containing 2)
- C12orf43 (chromosome 12 open reading frame 43)
- TRIAP1 (TP53 regulated inhibitor of apoptosis 1)
- PTCH2 (patched 2)
